RAB17
Homo sapiens, CM4AI KOLF21J CRISPRi Gene Perturbation Atlas, Harmonizome

Up-regulated genes (261):
ABCB11, ABCC12, ACSBG2, ACSM4, ADGRG7, ADRA1B, AKAP5, ALPG, ARFGEF3, ARFIP2, ARHGAP42, ARL5C, ASMT, BAAT, C10orf120, C10orf90, C17orf113, C1GALT1C1L, C1QL2, C9orf50, C9orf57, CALR3, CATSPERH, CCDC190, CCDC83,
CCL27, CCR4, CD177, CD36, CD5, CD63, CD70, CD79A, CD80, CFAP126, CFAP276, CFAP61, CHRM1, CHRNA10, CLCF1, CLEC20A, CLEC2A, CNIH1, COMMD2, CORO6, CRHR1, CRYBA1, CRYGN, CSNK2A2IP, CT55,
CTDSP2, CTXND2, DBX2, DCAF12L2, DEFB135, DMBT1, DNAJA1, DRC11L, DSG1, DSPP, DUOXA1, DUSP13B, ELF4, ELSPBP1, EPOP, ERFL, ESPN, EXOC1L, EZHIP, FAM180A, FEM1A, FERMT1, FOLR1, FOXS1, FXYD2,
FYB1, GALNT9, GARIN1A, GAST, GATA4, GATB, GBP6, GDA, GNG5B, GOLGA8M, GPD1, GPR35, GPR83, GRM6, GRXCR2, GSPT1, H2BC18, HAVCR1, HLA-G, HMCN2, HMX1, HPGDS, HRCT1, HS3ST6, HTR1B,
IFIT1B, IFIT2, IRX4, ISLR2, ITGBL1, IZUMO3, KCNE1, KCTD21, KDM2A, KHDC3L, KIF1A, KIF2C, KLRC2, KRTAP13-4, LCN15, LGALS12, LHX5, LOC124903372, LRRC26, LRRIQ4, LRTM2, LTB4R2, LYG1, MAGEC3, MCHR2,
MGAM2, MLN, MMD, MPPED1, MR1, MS4A4E, MS4A5, MS4A6E, MT3, MYEOV, MYH8, NMBR, NOTUM, NPBWR1, NPIPB8, NPPA, NRDC, ODF4, OLAH, OR52H1, OR52N4, OVCH2, OXSR1, PADI3, PADI4,
PANK3, PARL, PAX7, PCDHA3, PCDHGA4, PCDHGA7, PDYN, PFDN5, PHF24, PIK3CA, PITX2, PKN2, PLS3, PNPLA1, POF1B, PPA2, PPDPFL, PRDM16, PRELP, PRG2, PRH2, PROKR1, PROP1, PROX2, PRSS21,
PSORS1C1, PTGER4, R3HDML, RASL11B, REN, RHOJ, RIMBP3C, RNF44, ROBO4, RUFY3, RXFP1, S100A9, SACK1E, SAMD9, SCGN, SERPINB1, SIGLEC15, SLC10A6, SLC12A1, SLC22A24, SLC26A11, SLC4A8, SLC6A1, SLFN12, SMPDL3B,
SNX32, SOX1, SP7, SPAAR, SPACA5, SPEGNB, SPEM1, SPINK6, SPINK9, SPINT3, SPMIP11, SPPL3, SRGN, SULT6B1, SYNE4, TAF12, TAS2R39, TBC1D21, TFPI, TGFBRAP1, TIMP1, TIPE2, TKTL2, TMEM255A, TMPRSS11F,
TMPRSS7, TNFRSF10D, TNFSF4, TP53I3, TREML2, TRIM55, TRPC7, TRPM2, TSBP1, TSGA13, TTC29, TTC39B, TWIST1, UBE4A, UGT2B4, USB1, USP17L1, USP26, VSIG10L2, WDR1, WEE2, WFDC10A, XPC, YPEL1, ZAR1,
ZBTB16, ZHX2, ZMAT2, ZMYND10, ZNF143, ZNF296, ZNF441, ZNF525, ZNF575, ZNF793, ZNF835
